Organism: Homo sapiens
Source: Enrichr library LINCS L1000 Chem Pert
Set type: genes differentially expressed after treatment with a drug or compound
Resource: https://clue.io/

Up-regulated or higher (38):
ADSL, AGRN, AKR1C1, AMZ2, ANK2, C10orf95, C11orf71, CASP6, CCL11, CIB2, CLASP2, CLSPN, CROCC, CTRB2, DHDDS, DICER1, DOCK2, ELP4, ESR1, FRS2, H3C12, IKBKB, KYAT3, NOL3, NRAS,
NT5DC2, OXSM, PMAIP1, RASGRF1, RFC5, TRPM3, ZNF783, ZNF787, ZNF79, ZNHIT2, ZNHIT3, ZNHIT6, ZSCAN12

Down-regulated or lower (42):
ADAMTS7, AP2S1, APOA1, APOOL, ASCL1, ATOSB, BMP7, CACNA1I, CALU, COPS7B, CXCR4, CYBB, DDR2, DLX4, DSP, DTNA, ELK4, GAS2, GFAP, GNG5, GPR65, HAVCR1, HNRNPH2, HUNK, HUS1,
IGHM, IPO7, ITGB3BP, KLF3-AS1, LRRC41, MYO1F, NPM1, NPM3, NTRK2, OXCT1, PAH, PRKCI, SHTN1, TF, TGM1, VIPAS39, WASF3

Set: CPC002 HCC515 24H-capsazepine-10.0
